Organism: Homo sapiens
Source: Enrichr library RNAseq Automatic GEO Signatures Human
Set type: genes differentially expressed between conditions of a GEO RNA-seq study

Up-regulated or higher (250):
ABCC5, ABHD18, ABTB2, ACAT1, ACKR3, ACP3, ACTRT3, ADD3, ADGRG6, AGO4, AIDA, AKTIP, ANK3, ANKRD16, AP000769.1, ARHGAP29, ARHGAP5, ARID2, ARRDC3, ASNS, ATG3, ATP11A, ATP1B1, ATP2B1, ATRX,
ATXN1, BLOC1S6, BNIP3L, BROX, BSDC1, CACFD1, CAMK2N1, CAT, CBFA2T2, CD63, CDH26, CDK8, CFAP69, CIRBP, CLSTN3, COBLL1, COL5A2, COLEC12, CPEB4, CPNE3, CSMD1, CTTNBP2NL, DAPK1, DDC, DDIT3,
DENND11, DENND1B, DMXL1, DNAJB2, EEPD1, EID1, ENPP5, ENSA, EPHX1, ERBB2, ERBIN, ERP29, ETFDH, FAM120AOS, FBH1, FBXO2, FBXO9, FDX1, FOLH1, FOXO3, FTH1, FTL, GABARAPL1, GALNT10, GASK1B,
GLG1, GNAI1, GOLPH3L, GRB10, GSTK1, GUSBP1, H1-2, H2AC6, H2BC21, H4C8, HADHA, HADHB, HECTD1, HEXIM1, HIBADH, HMGCS2, ID1, ID2, ID3, IGFBP3, IL6ST, INSIG2, IRF6, ITPRID2, JAK2,
JUN, KDM6A, KIAA0319L, KIF5B, KLHL24, LAMP2, LAPTM4B, LASP1, LGALS8, LIMA1, LNX2, LPCAT3, LRBA, LRP10, LRRN1, LUZP2, MACIR, MANBA, MANEA, MAP1B, MARVELD2, MAST4, MED13, MIA3, MICU1,
MICU2, MID1, MID1IP1, MIEN1, MKLN1, MME, MMP16, MYH10, MYNN, MYRIP, NADK2, NAIP, NAPEPLD, NCAM2, NCOA2, NCOA3, NCOA7, NDUFB4, NEBL, NEU1, NFAT5, NIPSNAP3A, NQO1, NTS, NUCB2,
NUDT14, OCLN, OPRK1, PAFAH1B1, PAK2, PAN3, PBX1, PCDH11Y, PCMTD1, PHYH, PIK3IP1, PIK3R3, PINK1, PKIB, PLCB4, PLEKHB1, PPP2R2A, PRAC1, PRKAA1, PRKD1, PRUNE2, PTEN, QSOX1, RAB10, RAB17,
RABGAP1, RB1CC1, RDH10, RDX, RELCH, REXO2, RNF19A, RP11-1023L17.1, RP11-124L9.2, SBF2, SCPEP1, SDC4, SECISBP2L, SELENBP1, SEMA6A, SERINC3, SERPINI1, SESN1, SESN3, SGMS1, SLC12A2, SLC12A6, SLC25A17, SLC30A4, SLC44A1,
SLC9A7, SLC9D1, SLFN5, SLITRK3, SMARCD3, SPATA20, SPECC1, SPON2, SPRING1, SQOR, SQSTM1, SSBP2, ST7, STARD4, STEAP2, STK3, STRBP, STXBP5L, TAPT1, TARS3, TAX1BP1, TLL1, TM7SF2, TMBIM6, TMEM135,
TMEM140, TMEM144, TMEM38B, TMEM59, TMSB4X, TOR1AIP1, TOR1AIP2, TP53INP1, TPP1, TSPAN3, TUBA1A, TULP4, TWSG1, TXNIP, UGT2B15, UGT2B17, USP15, USP54, VGLL4, VPS13B, VTA1, WDFY3, YAP1, ZBTB43, ZKSCAN1

Down-regulated or lower (250):
AADAT, ABCC4, ABHD2, ACSL3, ADAM7, AFF3, AK4, AKAP1, ALDH1A3, ANKH, ANLN, APLN, ARHGEF26, ASF1B, ATAD2, AURKA, AURKB, BICD2, BIRC5, BMPR1B, BTG1, BUB1, BUB1B, C19orf48P, C1orf116,
C1orf21, CAMKK2, CANT1, CCNA2, CCNB1, CDC20, CDC25B, CDC45, CDC6, CDCA5, CDCA8, CDK1, CDK2, CDT1, CENPN, CENPU, CEP55, CHRNA2, CIT, CMC2, COXFA4L2, CREB3L4, CRYBG1, DCAF6, DEGS1,
DEPDC1, DEPDC1B, DHCR24, DHFR, DLGAP5, DPP4, DSC2, DSG2, DUSP4, E2F1, EBP, ECT2, EFNA5, EHF, ELL2, ELOVL5, ELOVL7, EMP2, ENDOD1, ESPL1, F2RL1, F5, FAM111B, FAM174B, FANCI,
FEN1, FKBP5, FN1, FOXM1, GALNT7, GINS1, GINS2, GLYATL1, GNB4, GOLGA2P7, GPR158, GREB1, GRIN3A, GSR, GTSE1, GUCY1A1, H2AX, H2AZ1, HERC3, HES6, HJURP, HK2, HMGB2, HMMR, HOMER2,
IGF1R, IMPDH1, INCENP, IQGAP2, IQGAP3, KCNMA1, KCNN2, KIF20A, KIF22, KIF2C, KIF4A, KIFC1, KLK2, KLK3, KLK4, KNSTRN, KNTC1, KPNA2, LAD1, LCP1, LMNB1, LMNB2, LPAR3, LRIG1, MAD2L1,
MAFB, MALT1, MAOA, MBOAT2, MCCC2, MCM2, MCM3, MCM4, MCM5, MCM7, MDC1, MELK, MKI67, MPC2, MPHOSPH9, MTFP1, MTOR, MYBL2, MYC, MYO1B, NCAPD2, NCAPD3, NCAPG, NCAPG2, NCAPH,
NDC1, NDC80, NDRG1, NEURL1B, NFIC, NKX3-1, NUSAP1, OAS3, ORC5, OSBPL8, OTULIN, OTULINL, PBK, PCNA, PCNX2, PDE9A, PDIA4, PEG3, PEX10, PGK1, PIMREG, PKMYT1, PLK1, PLK2, PLPP1,
PMEPA1, PPIF, PRC1, PRKCD, PTGES3, PTPRJ, RAB3B, RACGAP1, RAD51AP1, RAD54L, RANGAP1, RASSF3, REEP4, REPS2, RFC3, RHOU, RIPOR2, RNASEH2A, RRM1, RRM2, S100A11, SACK1D, SAPCD2, SCARB1, SELENOP,
SLC16A3, SLC25A33, SLC25A37, SLC35F2, SLC43A1, SLC45A3, SMC2, SMPD4, SORD, SORD2P, SPAG5, SPC24, SPDEF, SRM, ST6GALNAC1, STK39, SYT4, TACC3, TAGLN2, TCOF1, TFPI, TJP1, TM4SF1, TMEFF2, TMEM109,
TMEM164, TMEM97, TMPO, TMPRSS2, TNFRSF19, TOP2A, TPX2, TRIM49D1, TRIP13, TRPM8, TUBA1B, TUBA1C, TUBB, TUBG1, TYMS, UAP1, UBE2C, UHRF1, WWC1, ZBTB10, ZBTB16, ZMIZ1, ZNF812P, ZWILCH, ZWINT

Set: Profilings Parp1 Parp2 Pharmaceutical GSE114273 1
Study: GSE114273
